Organism: Homo sapiens
Source: Enrichr library LINCS L1000 Chem Pert
Set type: genes differentially expressed after treatment with a drug or compound
Resource: https://clue.io/

Up-regulated or higher (70):
- ZNF586 (zinc finger protein 586)
- CCDC81 (coiled-coil domain containing 81)
- ALDH18A1 (aldehyde dehydrogenase 18 family member A1)
- BAZ2A (bromodomain adjacent to zinc finger domain 2A)
- HSPG2 (heparan sulfate proteoglycan 2)
- DICER1 (dicer 1, ribonuclease III)
- AP1S1 (adaptor related protein complex 1 subunit sigma 1)
- PHGDH (phosphoglycerate dehydrogenase)
- ZNHIT6 (zinc finger HIT-type containing 6)
- KCNA2 (potassium voltage-gated channel subfamily A member 2)
- ARHGAP35 (Rho GTPase activating protein 35)
- BOP1 (BOP1 ribosomal biogenesis factor)
- FNBP1 (formin binding protein 1)
- ABCB6 (ATP binding cassette subfamily B member 6 (LAN blood group))
- DSN1 (DSN1 component of MIS12 kinetochore complex)
- ATP6V0A1 (ATPase H+ transporting V0 subunit a1)
- AURKA (aurora kinase A)
- CAPN10 (calpain 10)
- ITGA2 (integrin subunit alpha 2)
- ATP2B3 (ATPase plasma membrane Ca2+ transporting 3)
- CHD8 (chromodomain helicase DNA binding protein 8)
- PPP2R5A (protein phosphatase 2 regulatory subunit B'alpha)
- BCAT2 (branched chain amino acid transaminase 2)
- HSP90B1 (heat shock protein 90 beta family member 1)
- FUS (FUS DNA/RNA binding protein)
- FGFR4 (fibroblast growth factor receptor 4)
- ZNF79 (zinc finger protein 79)
- MELK (maternal embryonic leucine zipper kinase)
- RETREG2 (reticulophagy regulator family member 2)
- AMT (aminomethyltransferase)
- NPRL3 (NPR3 like, GATOR1 complex subunit)
- ECEL1 (endothelin converting enzyme like 1)
- BCLAF1 (BCL2 associated transcription factor 1)
- MFNG (MFNG O-fucosylpeptide 3-beta-N-acetylglucosaminyltransferase)
- DVL1 (dishevelled segment polarity protein 1)
- CEP57 (centrosomal protein 57)
- FBXL8 (F-box and leucine rich repeat protein 8)
- PRCP (prolylcarboxypeptidase)
- AP1S2 (adaptor related protein complex 1 subunit sigma 2)
- ZNHIT2 (zinc finger HIT-type containing 2)
- CDK10 (cyclin dependent kinase 10)
- NPBWR2 (neuropeptides B and W receptor 2)
- PTK2B (protein tyrosine kinase 2 beta)
- MARF1 (meiosis regulator and mRNA stability factor 1)
- UBE3B (ubiquitin protein ligase E3B)
- ZNF274 (zinc finger protein 274)
- UTP14A (UTP14A small subunit processome component)
- COL11A2 (collagen type XI alpha 2 chain)
- RAB27A (RAB27A, member RAS oncogene family)
- EN1 (engrailed homeobox 1)
- NREP (neuronal regeneration related protein)
- ZNF783 (zinc finger protein 783)
- NTRK2 (neurotrophic receptor tyrosine kinase 2)
- HEMK1 (HemK methyltransferase 1, mitochondrial release factors N(5)-glutamine)
- CD44 (CD44 molecule (IN blood group))
- CCDC59 (coiled-coil domain containing 59)
- ZNHIT3 (zinc finger HIT-type containing 3)
- C11orf71 (chromosome 11 open reading frame 71)
- COL4A3 (collagen type IV alpha 3 chain)
- PNLIPRP1 (pancreatic lipase related protein 1)
- CDC14A (cell division cycle 14A)
- HAVCR1 (hepatitis A virus cellular receptor 1)
- MOG (myelin oligodendrocyte glycoprotein)
- CAPNS1 (calpain small subunit 1)
- BSPRY (B-box and SPRY domain containing)
- CDC45 (cell division cycle 45)
- DTNA (dystrobrevin alpha)
- HAO1 (hydroxyacid oxidase 1)
- GNRHR (gonadotropin releasing hormone receptor)
- RARB (retinoic acid receptor beta)

Down-regulated or lower (58):
- FADS1 (fatty acid desaturase 1)
- MISP (mitotic spindle positioning)
- CD47 (CD47 molecule)
- ANKRD12 (ankyrin repeat domain 12)
- ARL6IP4 (ARF like GTPase 6 interacting protein 4)
- SNHG20 (small nucleolar RNA host gene 20)
- SERPINB3 (serpin family B member 3)
- QTGAL (queuosine-tRNA galactosyltransferase)
- EGFR (epidermal growth factor receptor)
- DSP (desmoplakin)
- IGF2R (insulin like growth factor 2 receptor)
- EYA2 (EYA transcriptional coactivator and phosphatase 2)
- CASKIN2 (CASK interacting protein 2)
- ASGR2 (asialoglycoprotein receptor 2)
- CHD3 (chromodomain helicase DNA binding protein 3)
- BEX4 (brain expressed X-linked 4)
- RPN1 (ribophorin I)
- COPB2 (coat protein complex I subunit beta 2)
- SIRT3 (sirtuin 3)
- ATXN10 (ataxin 10)
- CRYZ (crystallin zeta)
- INAVA (innate immunity activator)
- DDB2 (damage specific DNA binding protein 2)
- CTNND1 (catenin delta 1)
- CPN2 (carboxypeptidase N subunit 2)
- AKAP13 (A-kinase anchoring protein 13)
- EIF2D (eukaryotic translation initiation factor 2D)
- CNOT4 (CCR4-NOT transcription complex subunit 4)
- CEP135 (centrosomal protein 135)
- ELK4 (ETS transcription factor ELK4)
- EMC7 (ER membrane protein complex subunit 7)
- CARMIL1 (capping protein regulator and myosin 1 linker 1)
- CD81 (CD81 molecule)
- CLN3 (CLN3 lysosomal/endosomal transmembrane protein, battenin)
- PHKB (phosphorylase kinase regulatory subunit beta)
- HRH1 (histamine receptor H1)
- SLC38A6 (solute carrier family 38 member 6)
- TOR1A (torsin family 1 member A)
- CTRB2 (chymotrypsinogen B2)
- CAMK2B (calcium/calmodulin dependent protein kinase II beta)
- CLINT1 (clathrin interactor 1)
- ZNF83 (zinc finger protein 83)
- SNAPC3 (small nuclear RNA activating complex polypeptide 3)
- BHLHE40 (basic helix-loop-helix family member e40)
- AHNAK (AHNAK nucleoprotein)
- ADAR (adenosine deaminase RNA specific)
- GNL3L (G protein nucleolar 3 like)
- ACVR2B (activin A receptor type 2B)
- BIN3 (bridging integrator 3)
- GZMK (granzyme K)
- APC2 (APC regulator of Wnt signaling pathway 2)
- C1orf35 (chromosome 1 open reading frame 35)
- POLR3F (RNA polymerase III subunit F)
- EEA1 (early endosome antigen 1)
- CYP51A1 (cytochrome P450 family 51 subfamily A member 1)
- ASAH1 (N-acylsphingosine amidohydrolase 1)
- MMP1 (matrix metallopeptidase 1)
- LYN (LYN proto-oncogene, Src family tyrosine kinase)

Set: CPC006 DV90 6H-BRD-K68548958-20.0
